Organism: Homo sapiens
Source: Harmonizome dataset LINCS L1000 CMAP Signatures of Differentially Expressed Genes for Small Molecules
Set type: small molecule perturbation
Association: gene-small molecule associations by differential expression of gene following small molecule perturbation
Measurement: gene expression by L1000 assay

Increased expression (52):
1060P11.3, ADGRG2, AMDHD2, BASP1, C3, CFB, CLU, CRIP1, DSP, ELOVL4, ENPP1, ESR1, FADS1, FLG, FOLR1, HACD1, HBB, HLA-DQA1, IGFBP3, IL1B, KRT19, KRT6A, KRT7, LDOC1, LTBP1,
LXN, MAP7, MINDY1, MLPH, MTSS1, MVP, MXRA5, NEBL, NMNAT2, ORAI3, PCP4, PRDX1, PTPN6, PYCARD, QPRT, RABAC1, RNASET2, S100A7, SCNN1A, SEL1L3, SFN, SLC16A3, SLPI, TACSTD2, TFPI2,
TM4SF1, WFDC2

Decreased expression (121):
ANP32E, ANXA1, ASF1B, ASPM, ATAD2, AURKA, AURKB, BIRC5, BTG3, BUB1, BUB1B, CCNA2, CCNB1, CCNB2, CCND2, CCNF, CDC20, CDC45, CDCA3, CDCA8, CDK1, CDKN2C, CDKN3, CENPA, CENPE,
CENPF, CENPN, CENPU, CEP55, CIT, COL3A1, CYP1B1, DBF4, DCN, DLGAP5, DTL, E2F2, EFEMP1, EIF5, ESPL1, EXO1, EZH2, FANCI, FEN1, FGFR3, FOXM1, GINS2, GMNN, GTSE1, GZMB,
H2AZ2, H2BC8, H4C3, HJURP, HMGB2, HMMR, KIF11, KIF14, KIF15, KIF18B, KIF20A, KIF23, KIF4A, KPNA2, LBR, LIG1, LMNB1, LSM5, LUM, MAD2L1, MAGEA3, MAGEA6, MCM10, MCM7, MGP,
MKI67, MYBL2, NCAPD2, NCAPG, NCAPG2, NCAPH, NDC80, NEIL3, NEK2, NEMP1, NUSAP1, OIP5, OLFM4, PARP2, PBK, PCLAF, PHGDH, PIMREG, PLK1, POLE2, POSTN, PRC1, PSRC1, PTTG1, RACGAP1,
RAD51AP1, RFC3, RHOBTB3, RRM1, RRM2, SAP30, SHCBP1, SMC1A, SMC4, SORL1, SPAG5, SPARC, SPC25, STMN1, TK1, TOP2A, TPX2, TRIP13, UBE2C, UBE2S, YKT6

Gene list: BRD-K51313569_palbociclib_MCF10A_24_h_3.33_um
